# GSE77178_2_v_3_ccnd1_mouse

Organism: Mus musculus (genes given as human orthologs)
Source: Harmonizome dataset RummaGEO Gene Perturbation Signatures
Set type: gene perturbation
Association: gene-gene perturbation associations by differential expression of genes across RNA-seq samples from NCBI GEO
Measurement: gene expression by RNA-seq

( ex) replicate strain c56bl/6 gender male age 18 months activity exercise ccnd1 wt skeletal muscle stem cells vs (ko) replicate strain c56bl/6 gender male age 3 months activity exercise ccnd1 ko skeletal muscle stem cells (RummaGEO, )

Decreased expression (589):
WHR1, LRTM1, CHCHD2, GGNBP2, ZNF791, DDRGK1, TEX30, MLLT6, CFAP20, PTGR1, TMEM176B, PLPP7, RPS24, ACP6, GYG1, MYG1, LUC7L3, SIRT3, TK1, ADH1C, ZSCAN26, CD3D, GADD45B, HAUS8, VWC2L,
RBPJL, RPL35A, PNP, OPN1SW, ATG10, RPS23, RPS19, GON7, NACA, OAZ1, LDAF1, RPS13, SERTAD2, ACTB, RAB20, ARPC1A, FTH1, RPS6, MDH2, RPL22L1, RPL17, RPS18, ZC3HAV1, RRAGA, COX7A2L,
FAM229B, CRCP, NOP53, EIF3E, CFAP119, NASP, IMPDH2, TRAF3IP2, SOD1, UTP11, NKIRAS1, WBP2, RPL15, EBP, PKD1L3, LOC124904660, TMED1, COPS8, CD63, GRID2, NSA2, RPS5, RBM3, UBE2A, TRIP6,
TMEM191C, NPC2, PLCXD3, NFKBIB, TMEM250, TBXAS1, HIRIP3, TMED4, PMM1, RAD52, PSMA3, CITED1, ETFB, CCDC63, LDHB, RPS16, TTC21A, THG1L, TCEAL8, RSKR, NPM1, ANO4, GPX4, RPSA, RPS15A,
PRR15, GABARAP, BMP4, SQOR, TNFRSF12A, NUDT14, BAIAP2L1, ECT2L, RPL19, MTHFS, TAPBPL, SLC25A3, VIM, RPL23A, ACD, EEF1A1, KIF14, SRA1, ARL6IP1, ZGLP1, BTF3, IFT38, RPS3A, LITAF, TLCD2,
TP53, EIF4B, BCL2L2, EIF2B3, PERP, KLHL3, PPCDC, ALDOA, RPL18A, NCAN, SMIM7, MARF1, RPL32, RHEBL1, RPS10, CIAO2B, TNFRSF14, ILF2, CFDP1, CUTC, NPL, UQCRFS1, TMEM176A, UPF3B, SLC25A43,
RPS2, NIPAL2, KXD1, RPL36A, ERGIC3, EIF3L, RAB34, TAF11, NANOS1, CBX3, NOL3, MPHOSPH8, NDUFA9, RBM25, ASB18, PCDH11X, SLBP, TRMT112, ENKUR, TRPT1, PPM1K, SURF1, SSBP2, RPL10, CDO1,
RPL34, HDIP1, ELOVL1, HPRT1, SLC66A3, APIP, PHLPP2, DUSP3, PSMC6, PDHB, ZNF462, MAP1LC3B, MTERF4, RESF1, HAUS1, SRI, HMGN5, PGM5, EIF6, NOP58, TMEFF2, POLR1C, ASB5, FUNDC2, CENPQ,
RPL5, SIX6, CYB561D2, OXA1L, HNRNPDL, SOD2, PIH1D2, MOCS2, PCNP, PIR, RTL1, TMC4, USE1, FXYD4, TAF15, RNF167, VCF2, NDUFAF7, MAF, BDKRB1, ARID4B, SMC6, THOC6, USP34, PLEKHB1,
AKAP9, HNRNPH3, VMP1, ZNF326, RPL28, CDKN1B, CHCHD3, KMT2E, RFC4, IL18, RPL7, VAMP4, TMEM126A, CTSL, CDK2AP2, ANKRD12, SUMO1, DCDC2, RPL24, CCL5, SERHL2, CCDC163, NEXN, DUSP23, TUBB,
RPL26, IL12RB2, ATP6V0E2, HMOX2, RACK1, H3-3B, NPTN, IGBP1, RNF7, CCL19, RPS20, FAS, EEF1D, LRTM3, GGCT, OLA1, GLRX3, PROCA1, HAT1, LETM2, RNASE4, SLC44A3, CENPC, CMSS1, ESD,
ANG, SLC25A5, SNRNP48, RPS11, SBDS, ATP5F1C, PARK7, REP15, ECI1, SFXN4, HSP90AB1, IFT43, SRP72, CIB2, PTPN2, DDHD2, RPL12, PFDN5, ACKR3, EIF3I, RBM45, ID3, RPL14, ZNF511, CCND1,
AKR1A1, PTMA, RHOH, BHLHE41, TEX26, RABAC1, CALHM6, UQCC5, C6orf136, SDF2, PRDX5, NFKBIA, ADCYAP1, MRPL24, SDR39U1, TCEAL9, FTL, PTTG1, FAU, BLVRA, NUDT13, MRPS11, IFI27L2, EIF3H, ZFHX4,
NGDN, CRYZL1, CLU, LSMEM1, CISD3, TKTL1, ETHE1, ORC6, ASF1B, TREH, RPL13, FBXO44, PTGES3, SLC40A1, SPATA4, SYF2, NECAB2, EEF1B2, C19orf53, SNX3, RPL21, B9D2, RPLP2, ISG20, RPS25,
ABHD6, PRIM2, MED4, PSMA5, RPP25L, INPP4A, RAD9B, PPM1N, RNF181, CYSTM1, SLC43A3, NMT2, BBX, BICDL2, SELENOT, ALDH3A1, SLC26A1, CCDC107, JTB, CCDC190, RBFOX1, RPL9, DHRS7, HNRNPA3, POLR1D,
GPBAR1, RPL8, PER3, NMRK1, OAT, BABAM2, UFC1, KDM6B, SELENOM, SMC3, CLTA, RPL29, RPL41, MRPL30, UBXN1, JAM3, TMEM216, EMG1, RABGGTB, CALHM5, PCMT1, GNPTG, MYL12B, OSGIN1, CNTRL,
UTP3, PCBP2, UBE2T, ANXA4, CXCR2, BCL10, WDR17, PGK1, MILR1, ACTR10, RBM14-RBM4, ZNF277, RPL30, IL7, PON3, BEST1, ABHD14B, VGLL4, RPL11, ACTG1, PDCD10, GDF11, DHX9, AKAP19, BET1L,
KDELR2, TMEM265, GLUL, SFPQ, RAB9A, RPS7, PSMB1, WASHC3, ANTKMT, PRLR, AOPEP, HEXIM1, ASCC1, FOSL1, CHRAC1, C12orf43, CYB5A, APRT, POLR2H, EIF3M, COX4I1, HSF2, STYK1, NPPC, ZNHIT3,
PARP4, BEX2, SF3B6, IL11RA, ATXN1, RPL6, ECH1, BPTF, RPS26, AGA-DT, PLAU, RPLP1, FKBP7, IGF2BP3, H2AZ1, SEC11A, EXOSC2, NEB, STEAP1, FADS6, CD302, RPL3, MSRA, ALDH3B1, TMEM60,
RPL13A, LTAP1, RPS9, RPL7A, PRXL2A, TCEAL1, ABRACL, ERP29, OSER1, MRPL38, YEATS4, RPLP0, SV2B, PRDX1, TCEANC2, NSMCE2, HNRNPA1, CHMP2A, PDE6A, HDX, TMEM208, PRKRA, IFI35, RILPL2, ECI2,
RTRAF, PRRC2C, PPIG, PFAS, XRCC4, RPS8, NEMF, SMIM3, RPL22, CNBP, TMEM59L, EAPP, OARD1, CCL2, RPS17, EID3, ARL4A, MARCHF3, MAPK8, HSD11B1, CREB3, PDE7B, DHFR, RPS3, IDNK,
SUPT16H, SGF29, CUX2, EEF1G, LRP2, RPS27A, ATP6V0E1, FAM133B, TMEM126B, SIRT5, COX6A1, TMEM222, QTRT1, ATP5PO, NHERF1, TAF1D, ANXA1, SLC24A5, SARNP, PIGQ, RPL27, SPAG7, MGARP, FYRD1, SLC25A4,
PMM2, SNX21, MOB3C, RAPH1, OCSTAMP, CNPY4, PRKAG1, DNAJA1, ZFP1, NDUFA6, BLVRB, MYF6, C11orf24, JPT1, RPL10A, RPS14, SPACA6, RPL23, UCHL5, HINT1, RPS4X, TAX1BP3, ZC3HC1, CCDC30, RPL35,
NRAS, HNRNPA2B1, WIPF2, RPL4, DPM2, RPL27A, AKR1B1, RPL18, LHCGR, RPAIN, PLP2, EIF3K, SLC25A17, TAGLN2

Study: GSE77178
Link: https://rummageo.com/term-search?q=GSE77178
